Organism: Rattus norvegicus
Source: Enrichr library DrugMatrix
Set type: genes differentially expressed in rat or human cells and tissues after a compound
Resource: https://ntp.niehs.nih.gov/drugmatrix/

Up-regulated or higher (252):
Atp5mc2, Ibsp, Mterf4, Tars1, Vdac2, Ddx24, Polr2g, Scnm1, Anxa5, Idi1, Klf4, Cox5a, Pmvk, Slc7a9, Mrps5, Lars1, P2ry2, Atp6v1c1, Rps20, Atp6ap2, Nap1l1, Degs1, Alb, Ntmt1, Scn4a,
Dnajc3, Ap1ar, Slc38a2, Hrg, Psma4, Tnpo3, Zwint, Cyp51, Eef1b2, Mrto4, Serpina3c, Rpl23, Pum1, Spns1, Rsl1d1, Serpina3m, Cyp2c6, Smad5, Rbm3, Desi2, Stmn1, Stx4, Osgin1, Psme3, Utp3,
Wdfy1, Bzw1, Cdc42, Npm1, Ube2b, Papolb, Pacc1, Gdf15, Mvk, Cxcl1, Jtb, Tmem254, Fcf1, Faap24, Dnajb9, Kmt5a, Phlda3, Tecpr1, Creg1, Pgap2, Rps15, Cyp3a18, Pgrmc2, Fetub, Rps3a,
Tnfrsf12a, Atp6v0b, RGD1563521, Tacr1, Anapc11, Sc5d, Wdr12, Rbm25l1, Rpl21, Adh1c, Tsn, Sumo3, Ppif, Slc17a5, Ndufb7, Hmga2, Gadd45a, Yae1, Gar1, Myadm, Cnn2, Anpep, Rnf10, Srsf5, Vegfb,
Manf, Cyp3a23-3a1, Ctsd, Ncln, Ndrg1, Hspb8, Isy1, Atp5mc3, Lrrc42, Gpnmb, Rheb, Hmox1, Slc25a52, Rnasek, Eif3a, Rpsa, Rpl10a, Psmd12, Nop53, Ccdc86, Gapvd1, Ubl4a, Capn15, Pon1, Bri3,
Uap1l1, Cisd3, Mgst1, Sypl1, Canx, Ehd4, Rpl12, Pmm2, Mgat4b, Abi1, Akr1b15, Ap2m1, RGD1561181, Pelo, Etf1, Slc48a1, Eif4e2, Tcp1, Ctsl, Hadhb, Wbp2, Nsa2, Fads1, Dohh, Sars1,
Mpp1, Rpl29, Slc35f5, Glod5, Papola, Tsc22d2, Chchd3, Cd14, Pdrg1, Dgat2, Ppan, Abcf2, Copz1, Timm17a, Rps17, Hspa8, RGD1565157, Ccng1, Cox17, Prph, Med19, Nme1, LOC103690178, Brd2, Pabir1,
Fkbp11, Dpm2, Stat3, Nme2, G6pd, Hspa5, Mrps12, Grn, Rpl6, Lcn2, Map2k5, Mrps18b, Adipor2, Pts, Grhpr, Med6, Acy1, Dnase2b, Pfdn2, Cuta, Srrm2, Atf3, Banf1, Slc31a2, Lgals3,
Washc5, Mrpl45, Nsdhl, Fads3, Cyp2a2, Rnh1, Swi5, Prelid1, C9, Tuba1b, Eef2, Ndufb10, Rai14, Utp4, Eml2, Mvd, Nsun2, Klf6, Ybx1, Rdh11, Pdlim5, Slc3a2, Cfl1, Cnppd1, Eif2s1,
Tob2, Acta2, Oser1, Mapk6, Phb2, Psmd4, Rwdd4, Fkbp1a, Popdc2, Pgap6, Vdac3, Vps25, Apoa1, Lamp2, Med1, Npc2, Sod2, Dapk1, Cisd1, Prr13, Mst1, Iars1, Pdia3, Msmo1, Hmgcs1,
Lamtor1, Rpl32

Down-regulated or lower (348):
A2m, Abcb11, Abhd2, Acaa2, Acadl, Acads, Acadvl, Acta1, Adi1, Adss2, Adtrp, Auh, Agrn, Akr1a1, Akr7a3, Aldh3a2, Alg5, Anp32e, Apcs, Apoa2, Apoc1, Apoe, Arap1, Arf4, Arhgap8,
Atp5f1c, Atp5f1d, Atp5mc1, Avpr1a, Baat, Bcap31, Bcas2, Bex3, Bsg, Btbd2, C13h1orf115, C1h11orf58, C1s, C2, Ca3, Calm2, Calm3, Carhsp1, Cav1, Cavin3, Ccdc47, Ccz1, Cd1d1, Cd276, Cd63,
Cdc50a, Cdh1, Cdo1, Cfap20, Cfi, Churc1, Cib1, Cidea, Cideb, Clu, Cnn3, Cnp, Comt, Copb2, Cox7a2l, Cpb2, Cpn1, Creld2, Cryab, Cstb, Cxcl11, Cyb5a, Cyp1a2, Cyp2c22, Cyp4f6,
Dars1, Dcakd, Ddx50, Ddx54, Decr1, Dhrs1, Dhrs3, Diaph1, Dio3, Dnajc8, Dnpep, Dpp4, Dus1l, Dusp3, Dync1i2, Dync1li2, Ebpl, Eci3, Ei24, Eif2b4, Eif3g, Elp2, Emc10, Enpp3, Epcam,
Ephx1, Esd, F10, Fabp7, Fam120a, Fam3a, Fat1, Fbxo9, Flna, Fth1, G0s2, Gbe1, Gclc, Gldc, Glul, Gnb1, Gnpnat1, Gpm6a, Gsr, Gstm1, Gsta3, Gstp1, Gstt3, Gypc, Hadh, Herc4,
Higd2a, Hikeshi, Hmgn1, Hmgn3, Hnrnpm, Hp, Hprt1, Hsd17b6, Hspe1, Ilk, Irf7, Itih3, Itih4, Itm2c, Kat2b, Kcna2, Khk, Pnp, Lage3, Ldha, Ldhal1, Lhpp, LOC100125365, LOC100910973, LOC120101643,
LOC312678, LOC685548, Lrpap1, Lsr, Lurap1l, Lyplal1, Mal2, Maml3, Manba, Mat2b, Mfge8, Mgat1, Mif, Mpc1, Mrfap1, Mrpl17, Mrps16, Mrps31, Mrps33, Mrps35, Mrps7, Msrb1, Mtarc2, Mtx2, Myh9,
Nap1l4, Ndufa5, Ndufb11, Ndufb8, Ndufs2, Nedd4, Nek7, Nfe2l2, Cbfb, Ninj1, Nipsnap3a, Nlgn2, Nme3, Nrep, Nubp1, Nudt16l1, Orm1, Osbpl9, Pah, Park7, Parp16, Pcbp1, Pck1, Pdlim1, Pecr,
Pfdn1, Pfdn5, Pgam1, Pgrmc1, Pkdcc, Plbd2, Plpp2, Pnrc1, Pon2, Ppdpf, Ppfibp1, Ppp1ca, Ppp2cb, Prdx1, Prdx4, Prkd3, Proc, Psma2, Psma5, Psma6, Psmb10, Psmb4, Psmb7, Psmb9, Psmc1,
Psmd2, Psmd3, Psme1, Psme2, Ptgr1, Ptpn21, Pttg1ip, Puf60, Pyroxd2, Rab17, Rab5if, Rack1, Rarres2, Rbbp7, Rbm10, Rbm8a, Rbp1, Reln, RGD1564906, Rhoc, Rnase4, Rnf128, Rnf130, Rnf181, Rnf5,
Rnls, Rpl10, Rpl39, Rps11, Rps19, Rps6, Rps8, S100a16, Sdf2l1, Sdhb, Sec11a, Selenbp1, Selenof, Selenoh, Selenop, Selenow, Serpina10, Serpina3n, Serpinb9, Sh3bgr, Shfl, Slain2, Slc12a7, Slc16a3, Slc22a18,
Slc39a4, Slc40a1, Slc4a4, Smim14, Smim8, Snrnp27, Snw1, Sod1, Sorbs2, Spcs3, Sptbn1, Sqor, Srd5a1, Stap2, Stbd1, Sub1, Tagln, Tagln2, Taldo1, Tardbp, Tes, Tgif1, Tgm2, Tm4sf4, Tmed10,
Tmed2, Tmem134, Tmem14c, Tmem176a, Tmem205, Tmem223, Tmem50a, Tomm22, Tpt1, Tram1, Trap1, Tsen34, Tspan12, Tspan3, Tspan31, Ttc13, Tubb4b, Txn1, Ube2z, Ubl3, Ubqln1, Ugdh, Uggt1, Ugp2, UGT1A6,
Ugt2b15, Upb1, Uqcc2, Uqcrc2, Uqcrh, Urah, Use1, Uso1, Usp5, Vamp5, Vegfa, Vmp1, Vps9d1, Vtn, Wdr1, Wdr83os, Xpo7, Yipf1, Yrdc, Ywhah, Zfand6, Zfp36l1

Set: Haloperidol-77 uM in DMSO-Rat-Primary rat hepatocytes-1d
